LJP005 A549 24H-LDN-193189-10
Homo sapiens, Enrichr library LINCS L1000 Chem Pert

Set type: genes differentially expressed after treatment with a drug or compound
Resource: https://clue.io/

Up-regulated or higher (179):
GHR, EGFR, SNAI2, STAP2, CDC50B, TNFAIP3, IKZF1, KLF6, MMP10, MAP3K8, JUND, TNFRSF10B, COL2A1, PTX3, LMO3, SAT1, SPEN, ZBTB43, NPC1, FOS, NFAT5, IGL, DUSP4, TSC22D3, SV2C,
MT1G, NKX3-1, DUSP8, RAMP1, ZIC1, JUNB, NUP58, PLPP3, ELF1, PPP1R15A, CCL5, IGHD, VNN1, KLF2, TIPARP, RGS5, ADIRF, TNFAIP2, IL1A, PTGS2, BMP2, GAS6, DDX3Y, IGHM, IER3,
CXCL8, KCNK1, FOSB, PLAUR, ZNF91, ZNF165, ATF3, PEG3, SERPINF1, HIVEP1, LAMP3, PSTPIP2, MAFF, IGKV4-1, HSPA6, GPER1, TMSB15A, TICAM1, SELE, TRIM22, C2CD2L, KRAS, TNFAIP6, CXCL1, NR4A3,
FHOD3, CXCL2, IDO1, INSIG1, IL1B, HERPUD1, NEFH, UFM1, DNAJB9, SLC43A3, FMOD, PER2, LCN2, NEDD4L, CCN1, CCL2, HIVEP2, SOD2, IRF1, JUN, RELB, PID1, MT1E, NFKB2, GPRASP1,
GNAI1, CFLAR, HLA-DQA1, GADD45B, NR4A2, BIRC3, CEBPD, SPARCL1, NFKBIA, ACKR3, FTH1, HMOX1, KDSR, SATB2, PER1, DNMBP, LDLR, SST, ANGPT1, FGL2, TNIP1, PMAIP1, ISG20, CCNL1, CYP26B1,
CCL20, EGR1, ARMCX1, IER2, MT1HL1, POU2AF1, TENT5A, NR4A1, OLFML2A, IFITM1, KLF4, HIPK1, IGFBP7, STC1, MEF2C, SLAMF7, SMARCA4, LIF, GBP1, ICAM1, SAMD4A, THBS1, SERPINB2, ANKRD12, KDM5D,
BRD2, UBXN7, MT1M, EGR3, MT2A, HLA-DQB1, CHODL, IER5, GLUL, CD83, VEGFA, CXCL3, TIMP3, NFKB1, TRIM36, IFITM3, MT1X, CCL8, RGL1, DDIT3, ZC3H12A, KDM2A, ITM2A, F3, SCGB2A1,
ZFP36, SECISBP2L, IL6, MT1H

Down-regulated or lower (113):
ABCC3 ACAA1 ADD3 ADGRG6 ADSL AKR1B10 AKR1C1 AKR1C2 AKR1C3 ALDH1A1 ALDH3A1 ALOX5 APOC1 ASPH B3GNT1 BCHE BLMH BRCA1 CA12 CBR1 CBR3 CCNA2 CCNB2 CD24 CDC42EP4
CDKN3 CEACAM6 CENPA CFI CKLF COQ8A CPS1 CSTA CXCL14 CYP4F3 DEFB1 DLGAP5 DMAC2L DNM1 DYNLT3 EML4 FABP5 FGB FGFR2 FGFR4 FHL1 FXYD2 G6PD GAA GAPDH
GGCT GLRX GPX2 GSTA4 GTSE1 HMMR HPGD IGFBP4 IGL ITGB3BP KIF20A KRT18 LAPTM4B LIPA MAL MALL MLLT11 MOCS2 MRPL19 MYBPC1 MYCBP NAT1 NEB NIPSNAP1 NQO1
NRIP1 PACSIN3 PBK PCTP PDLIM2 PEG10 PHGDH PON2 PPP1R3C PRDX3 PRKCA PROS1 PRUNE2 QDPR RBPMS RPA3 RRM2 S100P SERPINE2 SESN1 SFN SHCBP1 SKAP2 SLC3A1 SORL1
SPC25 SPP1 SRGN TCN1 TGM2 TM4SF1 TMEM106B TPM1 TSPAN13 TSPAN6 TUBA4A UCHL1 VDAC3
